Gene set: chloropyramine-3011
Species: Homo sapiens
Database: Enrichr library Old CMAP
Set type: genes differentially expressed after treatment with a drug or compound
Resource: http://www.broadinstitute.org/cmap/

Up-regulated or higher (100):
SEPTIN10, ABHD2, ACTA2, ADISSP, AMPH, APLP2, AURKA, BEND5, BORCS6, CATSPERZ, CDK19, CDO1, CHMP6, CLN5, CMAHP, COL14A1, CPN2, CSPG4, CTSO, CYB561, DBH, DCT, DDAH2, DDX31, DNPEP,
DPEP2, DSTYK, ECEL1, EPAS1, ESR2, FAM135A, FBXO22, FDPS, FSCN3, GAD2, GRIA3, H2BC4, HDGFL3, HLA-F, HOXA4, HOXB3, IFIT3, IL6ST, INCENP, IRS4, JAM2, LIMD1, LIMD2, LIMS2, LOC100131298,
MAGEA11, MAN1A2, MAP3K9, MPZL1, MYL10, NFE2L3, NKX2-1, NMT1, NOL10, NR2F2, ONECUT2, OXTR, PCDHGA8, PLCG1, PMS2P3, PORCN, PTGDS, RAB11B, RALGAPA1, RDH5, RNASE3, RTL8A, SCAMP5, SCIN, SIGLEC9,
SLC12A8, SLC38A7, SLC67A1-AS, SLN, SMAD4, SOX4, SSBP2, SSH3, STAG3L4, STK4, SULT2B1, SULT4A1, TLK1, TNIK, TPM3, TRPM6, TSKU, USB1, USP2, XCL1, ZBTB20, ZC3H13, ZFYVE9, ZNF446, ZNF492

Down-regulated or lower (100):
- SLC2A6 (solute carrier family 2 member 6)
- PACC1 (proton activated chloride channel 1)
- H3C2 (H3 clustered histone 2)
- HSPA1L (heat shock protein family A (Hsp70) member 1 like)
- N4BP2L2-IT2 (N4BPL2 intronic transcript 2)
- PKIG (cAMP-dependent protein kinase inhibitor gamma)
- SERGEF (secretion regulating guanine nucleotide exchange factor)
- FAM106A (family with sequence similarity 106 member A)
- ZC3H3 (zinc finger CCCH-type containing 3)
- UPK3A (uroplakin 3A)
- KDM5C (lysine demethylase 5C)
- C5AR1 (complement C5a receptor 1)
- AHDC1 (AT-hook DNA binding motif containing 1)
- LYPLA2P1 (LYPLA2 pseudogene 1)
- CDK20 (cyclin dependent kinase 20)
- ICAM4 (intercellular adhesion molecule 4 (Landsteiner-Wiener blood group))
- DSPP (dentin sialophosphoprotein)
- FBXL7 (F-box and leucine rich repeat protein 7)
- TPSB2 (tryptase beta 2)
- CROT (carnitine O-octanoyltransferase)
- PGP (phosphoglycolate phosphatase)
- MMP9 (matrix metallopeptidase 9)
- SPINT1 (serine peptidase inhibitor, Kunitz type 1)
- KHDRBS2 (KH RNA binding domain containing, signal transduction associated 2)
- APBB1IP (amyloid beta precursor protein binding family B member 1 interacting protein)
- SYTL2 (synaptotagmin like 2)
- NMUR1 (neuromedin U receptor 1)
- SLC16A4 (solute carrier family 16 member 4)
- KLHL36 (kelch like family member 36)
- IL2 (interleukin 2)
- GUCA2A (guanylate cyclase activator 2A)
- FBXW4P1 (F-box and WD repeat domain containing 4 pseudogene 1)
- MAP3K14 (mitogen-activated protein kinase kinase kinase 14)
- ATAT1 (alpha tubulin acetyltransferase 1)
- PLA2G3 (phospholipase A2 group III)
- ARMCX4 (armadillo repeat containing X-linked 4)
- ADAM15 (ADAM metallopeptidase domain 15)
- ABL2 (ABL proto-oncogene 2, non-receptor tyrosine kinase)
- KLK11 (kallikrein related peptidase 11)
- EHD3 (EH domain containing 3)
- IFT54 (intraflagellar transport 54)
- IGH (immunoglobulin heavy locus)
- INO80D (INO80 complex subunit D)
- APOC4 (apolipoprotein C4)
- SYNDIG1 (synapse differentiation inducing 1)
- MED15 (mediator complex subunit 15)
- PAK1 (p21 (RAC1) activated kinase 1)
- CASS4 (Cas scaffold protein family member 4)
- YPEL1 (yippee like 1)
- SCRT1 (scratch family transcriptional repressor 1)
- RAB40A (RAB40A, member RAS oncogene family)
- PYGB (glycogen phosphorylase B)
- KRT20 (keratin 20)
- CHST4 (carbohydrate sulfotransferase 4)
- TIMP2 (TIMP metallopeptidase inhibitor 2)
- HOXC10 (homeobox C10)
- HCG4 (HLA complex group 4)
- FGF23 (fibroblast growth factor 23)
- KRT12 (keratin 12)
- GPR35 (G protein-coupled receptor 35)
- TPT1P8 (TPT1 pseudogene 8)
- LOC100289563
- ZFHX3 (zinc finger homeobox 3)
- BRINP1 (BMP/retinoic acid inducible neural specific 1)
- C1QTNF3 (C1q and TNF related 3)
- FRS3 (fibroblast growth factor receptor substrate 3)
- PLCB3 (phospholipase C beta 3)
- LOC100287025
- CENPO (centromere protein O)
- CEP15 (centrosomal protein 15)
- SFRP5 (secreted frizzled related protein 5)
- DDN (dendrin)
- BTF3P11 (basic transcription factor 3 pseudogene 11)
- SLC68A1 (solute carrier family 68 member 1)
- ZNF484 (zinc finger protein 484)
- ZNF81 (zinc finger protein 81)
- IFT140 (intraflagellar transport 140)
- MUC6 (mucin 6, oligomeric mucus/gel-forming (gene/pseudogene))
- RAB17 (RAB17, member RAS oncogene family)
- C3orf18 (chromosome 3 open reading frame 18)
- ADGB (androglobin)
- STATH (statherin)
- PLPPR1 (phospholipid phosphatase related 1)
- BEST1 (bestrophin 1)
- COPG2IT1 (COPG2 imprinted transcript 1)
- SOX12 (SRY-box transcription factor 12)
- OCLN (occludin)
- LIN7A (lin-7 cell polarity scaffold A)
- EBF2 (EBF transcription factor 2)
- CABP2 (calcium binding protein 2)
- PDE7B (phosphodiesterase 7B)
- PLA2G1B (phospholipase A2 group IB)
- NINJ2 (ninjurin 2)
- IBSP (integrin binding sialoprotein)
- TMEM140 (transmembrane protein 140)
- ENTPD5 (ectonucleoside triphosphate diphosphohydrolase 5)
- ZNF696 (zinc finger protein 696)
- RABL3 (RAB, member of RAS oncogene family like 3)
- ALDH2 (aldehyde dehydrogenase 2 family member)
- HDAC7 (histone deacetylase 7)
